Gene set: SEPHS1
Organism: Homo sapiens
Source: Harmonizome dataset CM4AI KOLF21J CRISPRi Gene Perturbation Atlas
Set type: gene perturbation
Association: gene-gene perturbation associations by differential expression of gene A following perturbation of gene B
Measurement: gene expression by RNA-seq
selenophosphate synthetase 1. This gene encodes an enzyme that synthesizes selenophosphate from selenide and ATP. Selenophosphate is the selenium donor used to synthesize selenocysteine, which is co-translationally incorporated into selenoproteins at in-frame UGA codons. [provided by RefSeq, Sep 2010] (NCBI Entrez Gene Database, 22929)

Increased expression (219):
GGT6, FGD2, MS4A4A, SCN2A, SPINK4, TNFRSF6B, SLC35G5, HES7, HORMAD1, TMEM191B, ASB15, NAPSA, FAM90A26, RS1, ERAS, RAET1E, SLC22A14, NTRK2, PLVAP, SRPX2, GJA3, CCDC116, OR2AG2, LRRC56, UCN2,
LGR5, MUC20, JCHAIN, MYO1A, SPACA5, MAS1, GAD2, SLC10A5, PMCH, ADAT3, CLEC5A, FABP12, ASPA, PBOV1, GPR25, ADAD2, TRIM73, GFI1, CYP4F12, FSCN2, VWA5B2, TMEM52B, SPMIP1, SPDYE9, ALPG,
PHF24, ERVW-1, SPATS1, ALDOB, OTOA, CAPN9, CD300LF, GARIN1A, TERB1, GSTT4, SPMIP10, DRC5, PNMA6E, ADAMTSL4-AS2, DEFB109B, LOC122526780, CTXND1, MUCL3, DNAAF6, PNLIPRP2, MYH4, DNAAF1, STARD6, SAMD11, S100B,
PIWIL3, CFAP45, SLC45A2, TLR8, MEOX1, TRIM60, FRK, LRRC72, COX8C, MLN, ABCC11, ZNF441, SPATA22, FAM228A, HTR3C, OR7D2, NDP, SDR16C5, CLDN5, OR52N2, ANKS4B, SERINC4, PCDHGA4, OR52K1, PRR23A,
VWA3B, TEKT1, SLC22A24, TPSB2, CXCR5, NPPA, MYF6, AKR1B10, NXNL1, ZBP1, SYNE3, C11orf91, HHATL, P2RX2, C8orf89, SEL1L2, TMPPE, PHGR1, ADAP1, KCNA1, MEPE, GBX1, CNGB1, CTSE, FAIM2,
FBXO40, EGR3, RELN, LOC124906892, SCNN1D, SIGLEC15, TSPYL6, SYNGR4, CRABP2, OR10G3, C17orf78, C9orf57, PRRX1, LPO, DDX4, CARNS1, GPR179, PADI6, FGF10, NKPD1, APOL1, KCNK15, ANKRD1, TAS2R43, IFNE,
TGM3, C5orf46, IRX1, ANKRD30A, PCDHGB2, ACSM1, PRSS57, SCGB1A1, PRSS54, PPP1R3A, APOF, APOH, RFNG, PLCXD3, GIPR, HYI, EIF4EBP1, SLC60A1, INSM1, PARP12, KIZ, PRR19, HLA-DOB, P2RY14, CLDN10,
C1QBP, TMEM232, MYO5B, RND3, CA12, MROH6, PNMA6A, ABCG8, TEX29, CA9, CAPZA1, BCL2L1, XRCC5, OSBPL6, PXT1, BTG1, TP63, MINDY4B, CTRL, SDS, BORCS6, PTP4A3, TBCC, HLA-DMB, ERAL1,
SENP2, PHOX2A, ESYT1, TRMT9B, PGRMC1, PLEKHA2, CARD11, DYDC2, TUBGCP5, CD46, CSTB, ZNF225, NPC2, THAP4, PSMD2, BICDL2, MACROD1, KCNK5, ETAA1

Decreased expression (107):
- C7orf25 (chromosome 7 open reading frame 25)
- LHX6 (LIM homeobox 6)
- LTB4R (leukotriene B4 receptor)
- MBLAC1 (metallo-beta-lactamase domain containing 1)
- GPRC5A (G protein-coupled receptor class C group 5 member A)
- ADAM29 (ADAM metallopeptidase domain 29)
- AMDHD1 (amidohydrolase domain containing 1)
- TGM6 (transglutaminase 6)
- ZBTB17 (zinc finger and BTB domain containing 17)
- NPIPB15 (nuclear pore complex interacting protein family member B15)
- FOXP2 (forkhead box P2)
- SLC35D3 (solute carrier family 35 member D3)
- MYO1G (myosin IG)
- CORO6 (coronin 6)
- THAP10 (THAP domain containing 10)
- PLIN1 (perilipin 1)
- GFAP (glial fibrillary acidic protein)
- FBLN7 (fibulin 7)
- REN (renin)
- SLC5A11 (solute carrier family 5 member 11)
- P2RY6 (pyrimidinergic receptor P2Y6)
- KIAA2012 (KIAA2012)
- ACOT1 (acyl-CoA thioesterase 1)
- B3GNT9 (UDP-GlcNAc:betaGal beta-1,3-N-acetylglucosaminyltransferase 9)
- BRDT (bromodomain testis associated)
- RGS14 (regulator of G protein signaling 14)
- TMOD4 (tropomodulin 4)
- CHRNA9 (cholinergic receptor nicotinic alpha 9 subunit)
- CLDN16 (claudin 16)
- POM121L2 (POM121 transmembrane nucleoporin like 2)
- INSL6 (insulin like 6)
- KLHDC1 (kelch domain containing 1)
- SLC6A1 (solute carrier family 6 member 1)
- GBX2 (gastrulation brain homeobox 2)
- DENND2D (DENN domain containing 2D)
- SHC4 (SHC adaptor protein 4)
- CD248 (CD248 molecule)
- C7 (complement C7)
- PATL2 (PAT1 homolog 2)
- PRTFDC1 (phosphoribosyl transferase domain containing 1)
- MLLT1 (MLLT1 super elongation complex subunit)
- MYO1H (myosin IH)
- RBP7 (retinol binding protein 7)
- NMNAT2 (nicotinamide nucleotide adenylyltransferase 2)
- KCP (kielin cysteine rich BMP regulator)
- SH3PXD2A (SH3 and PX domains 2A)
- ECHDC1 (ethylmalonyl-CoA decarboxylase 1)
- SLC31A1 (solute carrier family 31 member 1)
- IL18BP (interleukin 18 binding protein)
- SLC2A6 (solute carrier family 2 member 6)
- SHISAL2A (shisa like 2A)
- CA1 (carbonic anhydrase 1)
- CNTN3 (contactin 3)
- GRHL3 (grainyhead like transcription factor 3)
- H4C6 (H4 clustered histone 6)
- B4GALT2 (beta-1,4-galactosyltransferase 2)
- NDNF (neuron derived neurotrophic factor)
- AHNAK (AHNAK nucleoprotein)
- HS3ST1 (heparan sulfate-glucosamine 3-sulfotransferase 1)
- GBA1 (glucosylceramidase beta 1)
- H2BC26 (H2B clustered histone 26)
- NINJ2 (ninjurin 2)
- SLC5A5 (solute carrier family 5 member 5)
- MYRF (myelin regulatory factor)
- COX10 (cytochrome c oxidase assembly factor heme A:farnesyltransferase COX10)
- FREM2 (FRAS1 related extracellular matrix 2)
- NIPBL (NIPBL cohesin loading factor)
- ANKRD10 (ankyrin repeat domain 10)
- EXOSC7 (exosome component 7)
- SLK (STE20 like kinase)
- CCDC88C (coiled-coil and HOOK domain protein 88C)
- ELF1 (E74 like ETS transcription factor 1)
- ZHX1 (zinc fingers and homeoboxes 1)
- MUC4 (mucin 4, cell surface associated)
- WDR33 (WD repeat domain 33)
- DCK (deoxycytidine kinase)
- ZC3H11A (zinc finger CCCH-type containing 11A)
- DNA2 (DNA replication helicase/nuclease 2)
- FBXL20 (F-box and leucine rich repeat protein 20)
- PRPS2 (phosphoribosyl pyrophosphate synthetase 2)
- ANAPC1 (anaphase promoting complex subunit 1)
- APTX (aprataxin)
- DDIAS (DNA damage induced apoptosis suppressor)
- KLF12 (KLF transcription factor 12)
- SEPHS1 (selenophosphate synthetase 1)
- DRC2 (dynein regulatory complex subunit 2)
- SLC12A4 (solute carrier family 12 member 4)
- TOM1 (target of myb1 membrane trafficking protein)
- INSYN2B (inhibitory synaptic factor family member 2B)
- DAB1 (DAB adaptor protein 1)
- LAMP2 (lysosome associated membrane protein 2)
- TNS3 (tensin 3)
- RPGR (retinitis pigmentosa GTPase regulator)
- PNISR (PNN interacting serine and arginine rich protein)
- ZC3H14 (zinc finger CCCH-type containing 14)
- ANKRD50 (ankyrin repeat domain 50)
- ADAMTS7 (ADAM metallopeptidase with thrombospondin type 1 motif 7)
- H2BC17 (H2B clustered histone 17)
- USP18 (ubiquitin specific peptidase 18)
- TMED3 (transmembrane p24 trafficking protein 3)
- WASF3 (WASP family member 3)
- GTF3C5 (general transcription factor IIIC subunit 5)
- CTBP1 (C-terminal binding protein 1)
- H2BC15 (H2B clustered histone 15)
- ALG6 (ALG6 alpha-1,3-glucosyltransferase)
- GPM6B (glycoprotein M6B)
- CYYR1 (cysteine and tyrosine rich 1)
